Organism: Homo sapiens
Source: Enrichr library LINCS L1000 Chem Pert
Set type: genes differentially expressed after treatment with a drug or compound
Resource: https://clue.io/

Up-regulated or higher (52):
ACAA2, ADAM28, ADCYAP1, ANXA11, AP1S1, ASMT, BRCA2, CACNA2D2, CCL18, CCND2, CHAC1, CNTN1, COPS8, CRYGB, CRYGC, CTDSPL, CWC25, CYLD, DCTN5, DKFZP434A062, DUSP26, DVL1, EPHX2, EPS8L1, FSD1,
FZR1, H2BC4, H4C11, IDUA, IER3, KLK8, LDB2, LMO4, MAPKBP1, MTCL1, MYCBP, ODR4, OGFOD1, P4HA2, PDE4DIP, PHKB, PPP1R14B, PTGES, PWP1, SFRP1, SGF29, SOX11, TAF1A, TAFAZZIN, TIMM9,
ZCCHC24, ZNF512B

Down-regulated or lower (59):
- ABCG1 (ATP binding cassette subfamily G member 1)
- ABHD2 (abhydrolase domain containing 2, acylglycerol lipase)
- ACOX1 (acyl-CoA oxidase 1)
- ACTB (actin beta)
- ADAM5 (ADAM metallopeptidase domain 5 (pseudogene))
- ADGRB1 (adhesion G protein-coupled receptor B1)
- ADSS2 (adenylosuccinate synthase 2)
- AMBRA1 (autophagy and beclin 1 regulator 1)
- ANKRD12 (ankyrin repeat domain 12)
- ANO10 (anoctamin 10)
- AP1M2 (adaptor related protein complex 1 subunit mu 2)
- ARHGAP26 (Rho GTPase activating protein 26)
- ARHGEF7 (Rho guanine nucleotide exchange factor 7)
- ARPP19 (cAMP regulated phosphoprotein 19)
- ATP6V1F (ATPase H+ transporting V1 subunit F)
- BAHD1 (bromo adjacent homology domain containing 1)
- BBS4 (Bardet-Biedl syndrome 4)
- CASKIN2 (CASK interacting protein 2)
- CD81 (CD81 molecule)
- CDK19 (cyclin dependent kinase 19)
- CES3 (carboxylesterase 3)
- CHN2 (chimerin 2)
- CHRNA4 (cholinergic receptor nicotinic alpha 4 subunit)
- CHRNE (cholinergic receptor nicotinic epsilon subunit)
- CLN3 (CLN3 lysosomal/endosomal transmembrane protein, battenin)
- CNOT4 (CCR4-NOT transcription complex subunit 4)
- CTTN (cortactin)
- DAPK3 (death associated protein kinase 3)
- DTNA (dystrobrevin alpha)
- DUSP3 (dual specificity phosphatase 3)
- EFCAB14 (EF-hand calcium binding domain 14)
- EIF4EBP1 (eukaryotic translation initiation factor 4E binding protein 1)
- EP300 (EP300 lysine acetyltransferase)
- EPB41L1 (erythrocyte membrane protein band 4.1 like 1)
- ERO1A (endoplasmic reticulum oxidoreductase 1 alpha)
- FAM193A (family with sequence similarity 193 member A)
- FUT9 (fucosyltransferase 9)
- GGA2 (golgi associated, gamma adaptin ear containing, ARF binding protein 2)
- IKBKE (inhibitor of nuclear factor kappa B kinase subunit epsilon)
- KCND3 (potassium voltage-gated channel subfamily D member 3)
- LOC100170939
- LOC647070
- LSR (lipolysis stimulated lipoprotein receptor)
- MAST2 (microtubule associated serine/threonine kinase 2)
- METTL4 (methyltransferase 4, N6-adenosine)
- MYL9 (myosin light chain 9)
- NOC2L (NOC2 like nucleolar associated transcriptional repressor)
- NPR2 (natriuretic peptide receptor 2)
- NRSN2 (neurensin 2)
- PLSCR1 (phospholipid scramblase 1)
- PSMG1 (proteasome assembly chaperone 1)
- RPAP1 (RNA polymerase II associated protein 1)
- RUVBL1 (RuvB like AAA ATPase 1)
- TIMELESS (timeless circadian regulator)
- TMEM109 (transmembrane protein 109)
- TOR1A (torsin family 1 member A)
- TRAM2 (translocation associated membrane protein 2)
- TRAPPC14 (trafficking protein particle complex subunit 14)
- TRIM2 (tripartite motif containing 2)

Gene set: CPC006 PC3 24H-gw 843682x-10.0
